Set: FAM86B2
Species: Homo sapiens
Database: Harmonizome dataset CM4AI KOLF21J CRISPRi Gene Perturbation Atlas
Description: family with sequence similarity 86, member B2.  (NCBI Entrez Gene Database, 653333)
Set type: gene perturbation
Association: gene-gene perturbation associations by differential expression of gene A following perturbation of gene B
Measurement: gene expression by RNA-seq

Increased expression (225):
PSORS1C2, GOLGA6B, OVGP1, EIF2S3B, PDE7B, RUNX3, USP50, ZMYND10, C2orf78, LMNTD1, ACSM1, PSD2, TTBK1, TFAP2A, C11orf16, NAPSA, AVP, CYP4B1, TMEM204, CRYGN, CHTF8, LHX5, SPATA22, TOMM20L, HORMAD2,
HGD, MILR1, EPPIN, TMEM176B, NPPB, DUXB, ROBO4, SLC26A1, OR52H1, COLEC10, RIMBP2, FABP12, MAGED4, GNG13, PTK6, TAS2R10, UBE2NL, TMC3, KLLN, KCNE4, TNS4, UNC45B, OSR2, GSTM2, ARSF,
UCN2, RSPO3, MYCT1, ALPK2, TRIM77, MBD3L3, DRC5, PHF24, GBP6, C3AR1, CLDN16, HTRA4, COXFA4L2, SMLR1, COMMD5, SPATA25, CCN5, BNIP5, CCDC190, EPCIP, CIMIP7, FAM240A, TMEM238L, MINDY4B, PEAK3,
ARMH2, ODAPH, SOFU1, TBX10, OR2L13, TNFRSF17, NXPE1, OAS1, PDILT, PLVAP, SRPX2, XPNPEP2, SLC6A2, CARD18, DAO, HPR, ANXA10, PCDHGC4, GDF9, SAA4, TACR2, MS4A13, CLDN22, S100G, TFEC,
IL6, CHRND, DQX1, FNDC8, TEKT1, FBXO40, FIGLA, ZFP92, SIRPD, UTS2R, NUTM2A, EPX, POTEF, FUT5, PTPN20, ITGB2, PRM2, PMP2, TNR, RAD51AP2, BPI, OR13J1, NXNL1, SLC32A1, GLT1D1,
GNA15, F2RL2, ALDH3B1, LMOD2, CABP7, MORC1, CYP4Z1, SLC17A8, RBM24, AQP1, SERPINC1, ZC3H11B, SP140L, ALDH1A1, DKK1, SLC17A2, GOLGA8S, GOLGA8T, KIAA1755, UPK1A, MYL1, ITGA8, MMP10, TRAF3IP3, NXF3,
B4GALNT1, PRSS38, AGBL4, CTSO, ZPLD1, PPP1R3G, ABLIM3, ANXA1, GLYAT, ANKRD65, MYT1L, VCL, BTD, PHF2, SMG7, EID2B, RIBC2, NEXMIF, HDAC3, CLSTN1, ADCYAP1R1, ALG9, SHTN1, C1RL, HSPD1,
QDPR, PGBD2, OGDH, CNEP1R1, SLC51A, THPO, IRF2BP2, XTBD1, NNAT, PJVK, HTR1B, ZNF703, KIF25, CD48, KCNA3, MYOCOS, APOB, ZDHHC1, PYGL, RSPH6A, NR4A2, EPC1, RBM5, CAMK2D, PLEKHM3,
PLD1, SDR42E2, S100A16, MAMDC2, RIC8A, GTF2F2, TMEM222, FGGY, MAP2K6, RHOA, ZNF423, MDFIC, TBC1D7-LOC100130357, GLP1R, NAA80, SWT1, DCBLD2, HP1BP3, SVIP, LIPT1, SH3BGRL2, TRPC4AP, GMEB1, SEPTIN1, CFAP300

Decreased expression (92):
LBP, SLC2A9, CLIP4, RNASE4, FCGBP, GARIN2, ARHGEF1, C4orf50, PIRT, NHLH1, TTLL2, CTAGE4, GP1BA, ALAS2, PDZD9, SLC51B, ADAM20, PCDHA7, MESP1, SCNN1B, GPRC6A, ZNF497, KY, VWA7, SPEF2,
PTPN22, CORT, DHX29, KRTCAP2, ZBTB20, ARID3A, GPC2, H2BC17, AKR1C1, SNAPC4, TMEM80, SNAP29, S100A11, GLRX3, MTHFD1L, ANAPC11, NIPBL, ZEB2, CLEC2L, IL11RA, GCN1, TROAP, DVL3, GPR75-ASB3, ACTA1,
ETFBKMT, NGFR, EOLA1, STK31, MBP, PPL, NUDT17, PARP10, NUDT21, H3-3A, HPGD, MANSC4, REC114, HLA-DQB1, PRSS16, GTF2E2, AXL, PIP5K1A, GLOD4, SVEP1, THOC3, NPHS1, MAZ, FNDC10, ARNT,
DNAH3, EPC2, AKT1, UBE2J2, SH2D3C, AARD, IMPDH2, EHMT2, TMEM50A, TOR3A, BCL6, ZNF226, PIGB, RHBDD2, CCNT2, NSMAF, ZNF267
